Almonertinib (mesylate)_NCI-H661
Homo sapiens, Harmonizome dataset Tahoe Therapeutics Tahoe 100M Perturbation Atlas

Almonertinib (mesylate) perturbation in NCI-H661 cell line (Tahoe Therapeutics)

Set type: drug perturbation
Association: gene-drug perturbation associations by differential expression of gene following drug perturbation
Measurement: gene expression by RNA-seq

Increased expression (100):
TRIO, MB21D2, SPAG9, CALR, PPP4R1, PDE4D, G2E3, P4HB, NFKBIA, SUPT5H, MED13L, PFN1, TMSB10, KMT2E, MYH9, SP3, RREB1, B4GALT5, UBAP2L, SREK1, ADAM9, USP12, RAD23B, ACSL3, WDR43,
PPP1R12A, SLC2A3, TRAK1, MTF2, PGAP1, FBXO11, FAM168A, SRRM2, RPL5, RYBP, PABPC1, HNRNPA1, IGF2BP3, TNRC6A, ZC3HAV1, PLS3, KMT2C, ECT2, KDM6A, SMG6, MBIP, RPL23, MKLN1, CNOT4, ZNF292,
PRRC2C, HNRNPA2B1, TBC1D12, USP3, GAB2, RBM33, CORO1C, VMP1, TTC28, B2M, ARHGAP12, ACTN4, NFIB, CNIH4, FN1, FNDC3B, PAWR, TRA2A, TP53BP1, RASAL2, UPP1, NAA16, CERT1, ORC4, DR1,
RIGI, ATXN1, TSC22D2, HMGCS1, LRRC4C, MYL6, CCN2, ERBB4, ACTN1, GALNTL6, TAB2, ABI1, PPP3CA, S100A10, EWSR1, NAMPT, SARNP, COL5A2, THBS1, PPP1R15A, CDC73, DENND4A, PLOD2, B3GALNT2, PPP1CB

Decreased expression (100):
- HSPA5 (heat shock protein family A (Hsp70) member 5)
- SNX6 (sorting nexin 6)
- IMMP2L (inner mitochondrial membrane peptidase subunit 2)
- NPM1 (nucleophosmin 1)
- NTM (neurotrimin)
- RPS2 (ribosomal protein S2)
- UACA (uveal autoantigen with coiled-coil domains and ankyrin repeats)
- HSP90AA1 (heat shock protein 90 alpha family class A member 1)
- VIM (vimentin)
- HSPD1 (heat shock protein family D (Hsp60) member 1)
- HDAC9 (histone deacetylase 9)
- TMSB4X (thymosin beta 4 X-linked)
- POTEF (POTE ankyrin domain family member F)
- HCN1 (hyperpolarization activated cyclic nucleotide gated potassium channel 1)
- H1-4 (H1.4 linker histone, cluster member)
- HSP90B1 (heat shock protein 90 beta family member 1)
- CLTC (clathrin heavy chain)
- CADM2 (cell adhesion molecule 2)
- ITGB1 (integrin subunit beta 1)
- ACTG1 (actin gamma 1)
- SRP54 (signal recognition particle 54)
- PRKDC (protein kinase, DNA-activated, catalytic subunit)
- CDH10 (cadherin 10)
- HSP90AB1 (heat shock protein 90 alpha family class B member 1)
- BACH2 (BACH transcriptional regulator 2)
- SFRP4 (secreted frizzled related protein 4)
- GPC3 (glypican 3)
- GNAS (GNAS complex locus)
- IRF2BP2 (interferon regulatory factor 2 binding protein 2)
- CTNNA2 (catenin alpha 2)
- YWHAZ (tyrosine 3-monooxygenase/tryptophan 5-monooxygenase activation protein zeta)
- RBMS3 (RNA binding motif single stranded interacting protein 3)
- SOX2 (SRY-box transcription factor 2)
- CENPF (centromere protein F)
- PCLO (piccolo presynaptic cytomatrix protein)
- RALGAPA1 (Ral GTPase activating protein catalytic subunit alpha 1)
- PRKD1 (protein kinase D1)
- TXNRD1 (thioredoxin reductase 1)
- ACTR2 (actin related protein 2)
- TRPS1 (transcriptional repressor GATA binding 1)
- HNRNPK (heterogeneous nuclear ribonucleoprotein K)
- COL11A1 (collagen type XI alpha 1 chain)
- LIN28B (lin-28 RNA binding posttranscriptional regulator B)
- MEIS2 (Meis homeobox 2)
- PCDH9 (protocadherin 9)
- ATAD2 (ATPase family AAA domain containing 2)
- RFPL4B (ret finger protein like 4B)
- RDX (radixin)
- RPS6 (ribosomal protein S6)
- MAP4 (microtubule associated protein 4)
- NKTR (natural killer cell triggering receptor)
- ANKRD12 (ankyrin repeat domain 12)
- H1-5 (H1.5 linker histone, cluster member)
- LARS1 (leucyl-tRNA synthetase 1)
- ZSWIM6 (zinc finger SWIM-type containing 6)
- BMPR2 (bone morphogenetic protein receptor type 2)
- RPS12 (ribosomal protein S12)
- RTN3 (reticulon 3)
- COL3A1 (collagen type III alpha 1 chain)
- ZFR (zinc finger RNA binding protein)
- ATP5F1B (ATP synthase F1 subunit beta)
- CCT5 (chaperonin containing TCP1 subunit 5)
- NUCKS1 (nuclear casein kinase and cyclin dependent kinase substrate 1)
- TOP2A (DNA topoisomerase II alpha)
- PDIA3 (protein disulfide isomerase family A member 3)
- CCT6A (chaperonin containing TCP1 subunit 6A)
- PDGFC (platelet derived growth factor C)
- MMS22L (MMS22 like, DNA repair protein)
- NDFIP1 (Nedd4 family interacting protein 1)
- ADGRL2 (adhesion G protein-coupled receptor L2)
- TARS1 (threonyl-tRNA synthetase 1)
- PRKRIP1 (PRKR interacting protein 1)
- DYRK1A (dual specificity tyrosine phosphorylation regulated kinase 1A)
- TPX2 (TPX2 microtubule nucleation factor)
- NIPBL (NIPBL cohesin loading factor)
- TPR (translocated promoter region, nuclear basket protein)
- ARB2A (ARB2 cotranscriptional regulator A)
- XPO1 (exportin 1)
- OGA (O-GlcNAcase)
- GPATCH8 (G-patch domain containing 8)
- PTGES3 (prostaglandin E synthase 3)
- ARHGAP15 (Rho GTPase activating protein 15)
- SEMA3D (semaphorin 3D)
- HMGB1 (high mobility group box 1)
- CALM2 (calmodulin 2)
- ZC3H12B (zinc finger CCCH-type containing 12B)
- RPLP0 (ribosomal protein lateral stalk subunit P0)
- STAG2 (STAG2 cohesin complex component)
- STAT1 (signal transducer and activator of transcription 1)
- CLASP2 (cytoplasmic linker associated protein 2)
- CDH19 (cadherin 19)
- INPP4B (inositol polyphosphate-4-phosphatase type II B)
- USP53 (ubiquitin specific peptidase 53)
- GAPDH (glyceraldehyde-3-phosphate dehydrogenase)
- VCL (vinculin)
- ARHGAP5 (Rho GTPase activating protein 5)
- RPS16 (ribosomal protein S16)
- ANXA1 (annexin A1)
- FAM177A1 (family with sequence similarity 177 member A1)
- IPO9 (importin 9)
